Gene set: MGS1261 Murine heart age10wk v age1wk GSE61086
Species: Mus musculus
Database: Enrichr library SysMyo Muscle Gene Sets
Study: GSE61086
Set type: genes differentially expressed in disease samples or models against controls
Resource: http://sys-myo.rhcloud.com/

Up-regulated or higher (69):
- 4930589P08Rik (RIKEN cDNA 4930589P08 gene)
- 9630028H03Rik (RIKEN cDNA 9630028H03 gene)
- Dcc (DCC netrin 1 receptor)
- Acta1 (actin alpha 1, skeletal muscle)
- Angpt1 (angiopoietin 1)
- Aox1 (aldehyde oxidase 1)
- Art1 (ADP-ribosyltransferase 1)
- Atp1a2 (ATPase, Na+/K+ transporting, alpha 2 polypeptide)
- Baiap3 (BAI1-associated protein 3)
- Bdh1 (3-hydroxybutyrate dehydrogenase, type 1)
- Cbr2 (carbonyl reductase 2)
- Cd74 (CD74 antigen (invariant polypeptide of major histocompatibility complex, class II antigen-associated))
- Cd99l2 (CD99 antigen-like 2)
- Ces1d (carboxylesterase 1D)
- Clu (clusterin)
- Ctsf (cathepsin F)
- Ctsg (cathepsin G)
- Dgat2 (diacylglycerol O-acyltransferase 2)
- Echs1 (enoyl Coenzyme A hydratase, short chain, 1, mitochondrial)
- Ecsit (ECSIT signalling integrator)
- Enpp2 (ectonucleotide pyrophosphatase/phosphodiesterase 2)
- Fbxo32 (F-box protein 32)
- Gpc1 (glypican 1)
- Gpr45 (G protein-coupled receptor 45)
- Gsn (gelsolin)
- Gstk1 (glutathione S-transferase kappa 1)
- Gstm1 (glutathione S-transferase, mu 1)
- Gstm7 (glutathione S-transferase, mu 7)
- H2-Aa (histocompatibility 2, class II antigen A, alpha)
- H2-Ab1 (histocompatibility 2, class II antigen A, beta 1)
- Habp2 (hyaluronic acid binding protein 2)
- Hk2 (hexokinase 2)
- Hrc (histidine rich calcium binding protein)
- Hsd11b1 (hydroxysteroid 11-beta dehydrogenase 1)
- Hspb6 (heat shock protein family B (small) member 6)
- Hspb8 (heat shock protein family B (small) member 8)
- Ift88 (intraflagellar transport 88)
- Kcnab1 (potassium voltage-gated channel, shaker-related subfamily, beta member 1)
- Kremen1 (kringle containing transmembrane protein 1)
- Lmtk3 (lemur tyrosine kinase 3)
- Lrrc2 (leucine rich repeat containing 2)
- Lrrc3b (leucine rich repeat containing 3B)
- Lyz2 (lysozyme 2)
- Manf (mesencephalic astrocyte-derived neurotrophic factor)
- Maob (monoamine oxidase B)
- Map7d1 (MAP7 domain containing 1)
- Cblif (cobalamin binding intrinsic factor)
- Mup5 (major urinary protein 5)
- Myot (myotilin)
- Nf1 (neurofibromin 1)
- Nudt21 (nudix hydrolase 21)
- Or51b6 (olfactory receptor family 51 subfamily B member 6)
- Pcp4 (Purkinje cell protein 4)
- Plpp7 (phospholipid phosphatase 7 (inactive))
- Prdm1 (PR domain containing 1, with ZNF domain)
- RP23-370A2.7
- RP24-490H13.4
- Rpl3l (ribosomal protein L3-like)
- Rtn2 (reticulon 2 (Z-band associated protein))
- Slain1 (SLAIN motif family, member 1)
- Slc27a1 (solute carrier family 27 (fatty acid transporter), member 1)
- Slc35f6 (solute carrier family 35, member F6)
- Tcstv1a (2 cell stage variable group member 1A)
- Trim54 (tripartite motif-containing 54)
- Tsc2 (TSC complex subunit 2)
- Ttll1 (tubulin tyrosine ligase-like 1)
- Tuba8 (tubulin, alpha 8)
- Uevld (UEV and lactate/malate dehyrogenase domains)
- Vps11 (VPS11, CORVET/HOPS core subunit)
